Organism: Homo sapiens
Source: Enrichr library LINCS L1000 Chem Pert
Set type: genes differentially expressed after treatment with a drug or compound
Resource: https://clue.io/

Up-regulated or higher (31):
CDHR1, C2CD5, CDC14B, NRTN, EHD2, TCF12, EDA, RNF34, RBM15B, ALOX5AP, PSMF1, AP3S2, CHCHD7, SNCA, GAPDH, NR2E3, POLR1C, CD40, JUN, PROS1, ADH5, SYNRG, AKAP13, RASGRF1, DYNC2LI1,
FAM53B, CDC14A, CBLL1, ASRGL1, CFH, ERLIN1

Down-regulated or lower (51):
ABR ACOX1 ANXA11 APMAP AQP1 ARHGAP35 ARPP19 ATP5F1D ATP5MJ ATXN10 BCLAF1 BID BLVRA CACNA1I CACNB1 CARMIL1 CDC14B CDK5RAP3 CHPF2 COL8A1 DENR DHRS2 DNPH1 DPY19L2P2 DRAM1
DTNA DUSP3 EIF5A EN1 ENPP1 EPHA3 ETHE1 GABRR2 GJD2 GTF2E2 HHEX IL13RA1 KLRC3 KNOP1 LDB3 LMCD1 MAU2 NABP1 NUS1P3 PRKCI PSMC6 PSMD9 RECK RGS10 TP53BP1
VPS26C

Gene list: CPC001 HA1E 6H-syk inhibitor-10.0
